zaprinast-3226
Homo sapiens, Harmonizome dataset CMAP Signatures of Differentially Expressed Genes for Small Molecules

Set type: small molecule perturbation
Association: gene-small molecule associations by differential expression of gene following small molecule perturbation
Measurement: gene expression by microarray

Increased expression (99):
ABCB9 ADAMTS13 ADGRA2 AFAP1 AGBL2 ALDOB APOE ARHGEF1 ASAP3 ATG16L1 BARX2 CA4 CAMK1D CASP1 CEACAM7 CHRNB1 CPA4 CYP2C9 DNALI1 DOCK6 DRC9 FAM182B FLJ20712 FMO5 GALNT12
GDF2 H1-6 HBS1L HFE ING4 INPP5B IRS2 ITGB3 KCNN1 KLHDC8A KLRA1P LAT2 LIMD1 LOC647070 LTA MADCAM1 MAP3K5 MATN3 MLXIP MLXIPL MYCNOS NCR2 NFKBIL1 NOX1 NPM3
PATZ1 PBX2 PDE1C PDE6B PI4K2A PKNOX1 PLAU PLLP PLXNC1 PMS2P3 PVR RABEP2 RANGAP1 RCAN1 RGS12 RND1 RNF208 S100A11 SEMA4G SEMA6A SEMA7A SERPINA1 SFRP4 SFRP5 SH3BP2
SHOX2 SLC22A4 SLC25A30 SLC30A3 SLC7A11 SMIM14 SP100 SPON2 SSBP1 ST3GAL5 SYN3 TBC1D17 TESPA1 TFEB TNFRSF10C TNXB TP63 TSNAXIP1 UBXN1 VDR WDFY3 WSB1 ZNF37BP ZNF783

Decreased expression (99):
- ANKRD2 (ankyrin repeat domain 2)
- TFAP4 (transcription factor AP-4)
- MUC3B (mucin 3B, cell surface associated)
- VEGFB (vascular endothelial growth factor B)
- ZNF282 (zinc finger protein 282)
- FRS2 (fibroblast growth factor receptor substrate 2)
- ARHGDIB (Rho GDP dissociation inhibitor beta)
- CCDC198 (coiled-coil domain containing 198)
- RNF39 (ring finger protein 39)
- PACS1 (phosphofurin acidic cluster sorting protein 1)
- CFAP45 (cilia and flagella associated protein 45)
- VCPIP1 (valosin containing protein interacting protein 1)
- WNT10B (Wnt family member 10B)
- GRTP1 (growth hormone regulated TBC protein 1)
- NLGN1 (neuroligin 1)
- TICAM1 (TIR domain containing adaptor molecule 1)
- RNASEL (ribonuclease L)
- PIGQ (phosphatidylinositol glycan anchor biosynthesis class Q)
- LHX6 (LIM homeobox 6)
- ZBTB6 (zinc finger and BTB domain containing 6)
- HAMP (hepcidin antimicrobial peptide)
- MITF (melanocyte inducing transcription factor)
- SMR3A (submaxillary gland androgen regulated protein 3A)
- DOK2 (docking protein 2)
- ZDHHC14 (zDHHC palmitoyltransferase 14)
- RIN1 (Ras and Rab interactor 1)
- ITGA10 (integrin subunit alpha 10)
- CA5BP1 (carbonic anhydrase 5B pseudogene 1)
- ITPKB (inositol-trisphosphate 3-kinase B)
- CES1 (carboxylesterase 1)
- RAD54L2 (RAD54 like 2)
- ADM (adrenomedullin)
- LY6D (lymphocyte antigen 6 family member D)
- NSD1 (nuclear receptor binding SET domain protein 1)
- CD82 (CD82 molecule)
- VPS39 (VPS39 subunit of HOPS complex)
- HDAC11 (histone deacetylase 11)
- LYZ (lysozyme)
- TEP1 (telomerase associated protein 1)
- CTDP1 (CTD phosphatase 1)
- CHML (CHM like Rab escort protein)
- MAFB (MAF bZIP transcription factor B)
- CD74 (CD74 molecule)
- FMOD (fibromodulin)
- HSD17B14 (hydroxysteroid 17-beta dehydrogenase 14)
- SLC26A2 (solute carrier family 26 member 2)
- EGFL7 (EGF like domain multiple 7)
- H1-5 (H1.5 linker histone, cluster member)
- LYL1 (LYL1 basic helix-loop-helix family member)
- DYSF (dysferlin)
- RFTN1 (raftlin, lipid raft linker 1)
- SLC25A23 (solute carrier family 25 member 23)
- SLC22A14 (solute carrier family 22 member 14)
- CLCN6 (Cl-/H+ antiporter 6)
- SAMD9 (sterile alpha motif domain containing 9)
- ABCC2 (ATP binding cassette subfamily C member 2)
- TFDP3 (transcription factor Dp family member 3)
- BICRA (BRD4 interacting chromatin remodeling complex associated protein)
- UPK2 (uroplakin 2)
- FAM53B (family with sequence similarity 53 member B)
- MTERF4 (mitochondrial transcription termination factor 4)
- ABLIM3 (actin binding LIM protein family member 3)
- TRPV6 (transient receptor potential cation channel subfamily V member 6)
- RAB3A (RAB3A, member RAS oncogene family)
- HERC6 (HECT and RLD domain containing E3 ubiquitin protein ligase family member 6)
- ZSCAN31 (zinc finger and SCAN domain containing 31)
- CFAP69 (cilia and flagella associated protein 69)
- HNRNPA3P1 (heterogeneous nuclear ribonucleoprotein A3 pseudogene 1)
- AQP7 (aquaporin 7)
- MTNAP1 (mitochondrial nucleoid associated protein 1)
- CIC (capicua transcriptional repressor)
- C8ORF60
- POM121 (POM121 transmembrane nucleoporin)
- ODF2 (outer dense fiber of sperm tails 2)
- GPC3 (glypican 3)
- MED9 (mediator complex subunit 9)
- SCGB2A2 (secretoglobin family 2A member 2)
- RASSF1 (Ras association domain family member 1)
- R3HCC1L (R3H domain and coiled-coil containing 1 like)
- NEK11 (NIMA related kinase 11)
- DHX35 (DEAH-box helicase 35)
- TFF2 (trefoil factor 2)
- C1orf54 (chromosome 1 open reading frame 54)
- DYRK3 (dual specificity tyrosine phosphorylation regulated kinase 3)
- IFT140 (intraflagellar transport 140)
- BTF3P11 (basic transcription factor 3 pseudogene 11)
- PIK3R5 (phosphoinositide-3-kinase regulatory subunit 5)
- TBX19 (T-box transcription factor 19)
- TBC1D19 (TBC1 domain family member 19)
- TH (tyrosine hydroxylase)
- LDHB (lactate dehydrogenase B)
- COX6A2 (cytochrome c oxidase subunit 6A2)
- FOXN2 (forkhead box N2)
- CD83 (CD83 molecule)
- RNF122 (ring finger protein 122)
- SMARCD3 (SWI/SNF related BAF chromatin remodeling complex subunit D3)
- IQSEC2 (IQ motif and Sec7 domain ArfGEF 2)
- SLC47A1 (solute carrier family 47 member 1)
- ZNF350 (zinc finger protein 350)
